# CPC018 SKB 24H-ouabain-10.0

Organism: Homo sapiens
Source: Enrichr library LINCS L1000 Chem Pert
Set type: genes differentially expressed after treatment with a drug or compound
Resource: https://clue.io/

Up-regulated or higher (85):
DYSF, EPAS1, GPR137, IL12A, DIPK2B, ELAVL1, SLC4A5, HLA-DRA, ENPP1, RAD50, FKBP1A, RPAP1, OR10H2, CDC14B, CDK4, KLRC3, TGM2, TAF6, PRNP, NOS3, WSB2, APMAP, AQP1, LOC100170939, CPNE6,
ANGPTL2, ARHGAP26, NOC2L, ALDH3A2, KRT5, TNFRSF25, RFX1, HSPG2, NPM1, ATP5PF, ATP6V0A2, CEP104, IFT81, CYP2R1, ITGB6, ITGB5, PTK2B, KCND3, MATR3, CACNA1D, TAF1A, IGKC, LMX1B, ADCY9, BAHCC1,
CD44, SUB1, ARHGDIA, LMCD1, RPL31, TMEM230, ELF5, APC2, ATP2B3, ITCH, KDM5B, NPAS2, KCNMA1, CD4, LHCGR, NRIP3, CCND2, LARP7, GYG2, BRD3OS, RETSAT, IQSEC3, XPO7, WNT7A, CD6,
IREB2, METTL4, TCP10L3, ABAT, PEA15, ATP2A3, NRIP2, MAP3K7, FXR1, DPY19L1

Down-regulated or lower (113):
STXBP2 CREB1 CAV1 CITED2 CDHR1 EMP1 NOSIP NRIP1 EIF1AX PMM2 ALDH7A1 ISG20 AMIGO2 ALDH1L1 ALDH4A1 CPNE6 CORT TP53 ASRGL1 ARID5A CHIC2 FGFR2 DNASE1L3 ZNF821 HSD17B11
CEBPA DYNC2LI1 FXR1 RAI14 SRC CFD PIK3R3 DDR1 BCLAF1 IFT122 SPDEF FBXL6 RECK DENR ALAS1 EEF1D HHLA1 RRP8 ARNT2 DNAH2 CDV3 DCK CCL18 EML3 ANK2
CAMKK2 ERBB2 IL4R NUP133 DOCK2 CRYGC C2 KYAT3 ASIC3 CYP1A1 GPC1 BRD4 SHB ASAP3 TLE1 UBE2J1 CYLD TCERG1 DICER1 BLCAP ACTN4 CEACAM5 KNL1 FADS2 DNAJC22
CRYGA CNGB1 DIO3 CSPG4 FIS1 LINC00574 GRID2 CDK13 CHL1 LINC01565 CRISP1 TSC22D3 H4C4 CSNK2A1 COPZ2 ADO KIT IKBKB HLA-DQB2 ANGEL2 ERN1 CORO1A ACO2 EVA1B FAM163A
GNAI2 CRYGB CEP97 COG2 AKR1C2 CAPN6 CETN3 FBXO9 MAPKAPK5 PLS1 ARHGAP25 CEP83 CALCRL
